LJP008 HEPG2 24H-pracinostat-1.11
Homo sapiens, Enrichr library LINCS L1000 Chem Pert

Set type: genes differentially expressed after treatment with a drug or compound
Resource: https://clue.io/

Up-regulated or higher (113):
ABCG1, ACBD3, AKAP8L, ALDOC, ATP6V0D1, ATP6V1D, BAMBI, BHLHE41, BNIP3L, BTG2, CACNA2D2, CD24, CD52, CD81, CD9, CDKN1A, CDKN1C, CHGB, CHST15, CITED2, COL1A1, COL3A1, COPS7A, CPM, CRISPLD2,
CTBP2, CXCL2, CYP1B1, DMXL2, DUSP6, FOXO4, FZD2, GALC, GBA1LP, GM2A, GNAI2, GRN, GSTM3, GSTZ1, H1-2, H2BC12, H2BC12L, H2BC5, HK1, HLA-E, HMG20B, HMOX1, HPSE, ID2, IFI6,
IGF1R, IRS1, JARID2, JUNB, JUP, KRT17, LGMN, LRP10, LSR, LTA4H, LUM, M6PR, MAGEB2, MFAP2, MLF1, MME, MMP7, MXI1, NEAT1, NR2F1, OAT, PDLIM3, PFKM, PLA2G15, PLA2G7,
PNMA8A, POSTN, PPP1R12A, PRKAR2B, PSPH, QPCT, RAB31, RBP1, RIOK3, RND3, RPS6KA1, RRAGD, SCPEP1, SFRP4, SKIC2, SLC39A6, SNAP25, SQSTM1, SRD5A1, STK10, STK38, STXBP1, TACSTD2, TMCO1, TNFSF10,
TPBG, TPD52, TPP1, TRIL, TUBA1A, UCP2, VIM, VLDLR, WDR7, WDTC1, WLS, WNT5A, YPEL5

Down-regulated or lower (113):
ACAT1 ADIRF AEBP1 AGT AKR1B10 AKT1 ALCAM ALDH18A1 ALDH3A1 ALDH5A1 ANK3 ANPEP APOA2 APOB APOH AQP3 ARPP19 C1QBP CA12 CASP7 CCNA2 CCNB1 CCNB2 CD69 CDK1
CFH CKS2 CLPX COBLL1 COCH COL6A1 CSE1L DCK DDX3Y DEFB1 DENND1B DKK1 DPYSL3 ECPAS EFEMP1 EIF1AY EPN2 ERBB2 ERBB3 ETFB FABP1 FGA FGB FGFR2 FGFR3
FGG FOSL1 GINS2 GPM6B GRWD1 GSTT1 HDDC2 HILPDA HMGA2 HMGB2 HOPX HSPA8 HSPD1 HSPE1 HSPH1 IL1R1 ITGB5 ITIH2 JPT2 KDM5D KRT1 LAMB1 LGALS3BP LOC100505650 LPAR1
MAD2L1 MAL MAOA MAPK13 METTL5 NEK3 NETO2 NR1H2 PBK PCLAF PDLIM1 PLK1 POLE2 PRELP PSMG1 PXMP2 RAPGEF5 RFC3 RIOX2 RPIA SERPINA1 SLC25A15 SLC27A2 SLC5A6 SLCO4A1
SPRR1A TF TGFBI TGFBR2 TLCD3A TM4SF1 TP53 TPX2 TTR UBE2C UGT2B17 VCAN VDAC1
